Organism: Homo sapiens
Source: Enrichr library Sciplex Drug Perturbation Signatures 2025
Set type: genes differentially expressed after treatment with a drug or compound
Resource: https://jaspar.elixir.no/

Up-regulated or higher (498):
ABCC5, ABI1, ABL1, ABL2, ACAP2, ACSF3, ACTN4, ADAMTS19, ADNP, AGTPBP1, AHCTF1, AHCYL2, AKAP8, AKT1, ALDH3B2, AMBRA1, ANKRD11, ANKRD13D, ANKRD26, ANKRD28, AP1S1, AP2A1, AP2B1, AP3B1, APMAP,
APPBP2, ARF4, ARFGAP2, ARHGAP10, ARID2, ARID4B, ARRDC1, ASXL1, ATL2, ATP6V0D1, ATRN, ATXN2L, AVL9, AZIN1, B4GALT1, BAZ1A, BCAS2, BCAS3, BCKDHB, BCL7A, BMP7, BRAF, BRIP1, CA12, CA2,
CACNG4, CALCR, CALM2, CAMSAP2, CBX4, CCDC6, CCNYL1, CCT2, CD9, CDC42BPA, CDC42EP4, CDK7, CEP135, CEP192, CEP350, CERS2, CERT1, CFLAR, CHD1L, CHMP1A, CLASP2, CLIC4, CNOT10, COX7A2, COXFA4,
CPPED1, CPSF6, CREB1, CRK, CSTPP1, CTCF, CTNNA1, CTSB, CTTN, CUEDC1, CYTH1, DAPK3, DCAF10, DCTN1, DDX23, DDX27, DECR1, DENND1A, DENND5A, DGKH, DHRS7B, DHX15, DHX36, DIS3L2, DLG1,
DNAJA1, DNMBP, DOCK1, DPEP2, DPM1, DTNB, DYNC2I1, DYRK1A, EAPP, EEIG1, EIF2AK3, EIF3B, ELOB, ELOF1, EML5, EP300, EPB41L2, EPHA7, EPN2, ERBB4, ERBIN, ESCO1, ESYT2, EXOC4, EZR,
FAM168A, FANCA, FBH1, FBXO21, FBXO28, FCHSD2, FDFT1, FDPS, FHIP1A, FIGN, FNBP4, FOXO3, FREM2, FRMD5, FRYL, FZR1, G3BP2, GAPDH, GART, GATAD1, GATAD2B, GIGYF2, GINS1, GIPC1, GLRA3,
GNGT1, GOLM2, GPRC5A, GPSM2, GRB2, GREB1, GREB1L, GRSF1, H2AX, HACD3, HELZ, HIF1A, HINT1, HIVEP3, HNRNPF, HOOK2, HS3ST3A1, HSH2D, ICE2, IDH2, IFI6, IGFBP5, INTS12, IQCE, IRAK1,
IREB2, IRS1, ISOC2, ITGAV, ITGB5, ITPKC, ITSN2, JADE2, JMJD1C, JOSD2, JPH1, JPT1, JUP, KDELR2, KDM2A, KDM5B, KLHDC10, KMT2C, KMT2E, KPNB1, KRI1, KRT18, KRT19, KRT8, KRTAP11-1,
L2HGDH, LARGE1, LARP1, LASP1, LDLR, LGALS12, LGALS3, LGALS3BP, LGR4, LIN52, LITAF, LNX1, LOC112694756, LONRF2, LPP, LRBA, LRPPRC, LYPD6B, MACROD2, MADD, MAP1LC3B, MAP2K1, MAP3K3, MAP4, MAP7,
MARK3, MBOAT7, MCM4, MDGA2, MDK, MED13, MED25, METTL16, METTL2A, MFSD8, MIPEP, MKNK1, MOSMO, MPP2, MPV17, MRS2, MSI2, MSRA, MTREX, MVD, MYH9, MYL6, MYO5C, MYO9B, NAV1,
NCAM2, NCKAP1, NCKAP5, NCOA3, NECTIN2, NEDD1, NEDD9, NETO2, NHS, NIPBL, NLK, NOCT, NPAS3, NR5A2, NRG3, NSD2, NSD3, NSMCE2, NUDCD3, NUP214, NUP62, OSBPL10, OTUB1, OTUD7B, P2RX4,
PACS1, PACS2, PARD6B, PARP4, PARP8, PARPBP, PAWR, PCSK2, PCSK7, PDCD4, PDE7A, PDE8A, PDIA3, PDLIM5, PDSS2, PDZRN3, PGCKA1, PHACTR2, PHC3, PI4KB, PIAS1, PIGU, PIK3CA, PILRB, PIP5K1A,
PITPNB, PITPNC1, PKM, PKN2, PLCXD3, PLSCR1, POGZ, POLK, POLR1B, POLR1D, POLR2A, PPIG, PPM1D, PPP1R12B, PPP1R13B, PPP2CB, PPP2R5E, PRKCE, PRKD1, PRPF3, PRPF4, PRSS8, PSEN1, PSMA5, PSMA7,
PSMD8, PSME4, PSPH, PTPN6, PUM1, QKI, QPCTL, QRICH1, QSOX1, R3HDM1, RAB20, RABEP1, RABGAP1, RAD51B, RAD51C, RAD54B, RALY, RBL1, RBM6, RDX, REEP5, RET, RFWD3, RGS17, RHOA,
RHOBTB3, RMND1, RNF10, RNF19A, RNF213, RORA, RPL23A, RPL28, RPL37A, RPS6KB1, RSF1, RSRC1, RSRP1, RXRA, SBNO1, SCAF11, SCAPER, SCFD1, SEC14L1, SELENOF, SEM1, SENP5, SEPTIN7, SETD1B, SETD5,
SF3B3, SFXN1, SFXN2, SFXN5, SIPA1L1, SIPA1L3, SLC22A23, SLC24A3, SLC25A25, SLC30A6, SLC38A10, SLC38A9, SLC39A11, SLC39A9, SLC7A6, SLCO3A1, SLFN5, SMIM14, SMURF2, SNX8, SP100, SPAST, SPDEF, SPIDR, SPTSSB,
SREBF2, SRPK2, SS18L1, SSH2, STAT1, STAT3, STIP1, STK17A, STX12, STXBP3, SULF2, SUSD6, SVIL, SYMPK, SYNJ2, SYTL2, TAC4, TAF2, TAF3, TAF7, TASOR2, TBC1D22A, TBC1D9B, TBCE, TEAD1,
TET3, TEX2, THADA, THSD4, TIMP3, TJP1, TM9SF2, TMCC1, TMEM41B, TMEM64, TNFRSF10B, TNKS, TNRC18, TNRC6C, TOGARAM1, TOM1L2, TOP2A, TOP3A, TOP6BL, TPD52L1, TPM4, TRANK1, TRIM25, TRIM37, TSLIG1,
TSPAN14, TTC28, TTLL10, TUBD1, TXNDC12, TXNRD1, UBE2E2, UBE2G1, UBE4B, UBL4A, UBP1, UGDH, UNK, USP15, USP32, USP42, VAPB, VAV3, VCP, VMP1, VPS25, VPS45, WDHD1, WDR11, WIPF1,
WNK1, WWC1, WWOX, XPO5, XRCC5, YME1L1, YWHAG, YWHAQ, YWHAZ, ZBTB1, ZFAND3, ZHX2, ZMYM5, ZNF124, ZNF212, ZNF346, ZNF394, ZNF518A, ZNF804B, ZNF83, ZNFX1, ZP3, ZRANB3

Down-regulated or lower (497):
ABCA12, ACBD6, ACIN1, ACLY, ACSL3, ACTG1, ACTN1, ADAR, ADD1, ADGRG6, ADGRV1, ADIPOR2, AFDN, AGAP1, AGR2, AHNAK, AIG1, AKAP9, ALG5, ALKBH1, ANAPC11, ANAPC5, ANK3, ANKRD12, ANKS1B,
ANP32B, AOPEP, APBB2, AREG, ARFGEF2, ARID1B, ARL15, ARL3, ARL6IP1, ARL6IP5, ARMH3, ASAP2, ASH1L, ASPM, ATAD2, ATG5, ATL3, ATP2B1, ATP5F1E, ATP6V0E1, ATP6V1H, ATRAID, ATRX, ATXN1, ATXN7,
AUTS2, BBX, BCAP31, BCAS1, BCAT2, BIRC6, BMPR1A, BMPR2, BOD1L1, BPTF, BRI3BP, BRWD1, BTBD7, C1QTNF6, CADM1, CALM1, CALU, CANX, CAPN7, CAPZA1, CARHSP1, CBFA2T2, CBFA2T3, CCDC12, CCDC14,
CCND1, CCNI, CCNY, CCSER1, CCT3, CD24, CDC42BPB, CDK13, CDK19, CDK6, CDK8, CDV3, CELSR2, CENPF, CFDP1, CHD4, CHD6, CLCN3, CLCN7, CLDN4, CLDN7, CLIC1, CLSTN2, CLTC, CNOT4,
COBLL1, COPS3, CREBBP, CSDE1, CSNK1A1, CSNK1G3, CST3, CTSD, CUL3, CYP1B1, CYP20A1, DAAM1, DEK, DICER1, DLC1, DMXL2, DNAJA3, DNAJC1, DNAJC22, DSCAM, DSPP, DSTYK, DYNC1H1, EEF2, EEF2K,
EFCAB14, EHMT1, EID1, EIF1, EIF2AK1, EIF3A, EIF4B, EIF4G3, EPB41L5, EPCAM, EPHA4, ERBB3, ERC1, ERP44, ESYT1, EVL, EXPH5, FAM120B, FAM217B, FARSB, FASN, FGF13, FLNA, FMN1, FOXP1,
FUT8, GABPB2, GALNT10, GATA3, GFRA1, GLG1, GLYR1, GNAQ, GNAS, GNB1, GOLGA4, GOLGB1, GPATCH8, GPBP1, GSE1, GTF2IRD1, GTF3C4, GUK1, H2AJ, HDAC2, HDGF, HDLBP, HEATR6, HERC1, HERC4,
HIP1, HIPK2, HMGB1, HMGCS1, HMGN1, HNRNPA1, HNRNPC, HNRNPU, HPCAL1, HSBP1, HSP90AA1, HSP90AB1, HUWE1, IDI1, IFI27, IGF1R, IMMP2L, INPP4B, IQANK1, IQSEC1, IRF2BPL, ITPR2, JARID2, KCNK6, KCTD3,
KDELR1, KDM5A, KHDRBS1, KIF3B, KMT2A, KMT2D, KMT5B, KPNA3, KTN1, KYNU, LCORL, LMBR1, LPCAT1, LRIG1, LRP1B, LRP6, LRRC58, LY6E, LYPD6, MACROH2A1, MAL2, MAN1A2, MAP2K2, MAP3K2, MAP3K4,
MAP3K7, MAP4K4, MAPK6, MAPK8, MARCHF1, MAST4, MAVS, MBD4, MBD5, MCCC2, MCM9, MCMBP, MDM2, MED13L, MEIS2, MGA, MGAT5, MGMT, MICU2, MKI67, MKLN1, MMS19, MPHOSPH10, MRPL13, MSH3,
MYBL1, MYCBP2, MYO1B, MYO5A, MYOF, MZT2B, NACC2, NBEAL1, NBPF14, NCOR1, NDUFS1, NEK7, NEMF, NHERF1, NHLRC2, NHP2, NIN, NIPAL2, NKTR, NMD3, NOS1AP, NPDC1, NPM1, NR2F2, NR3C1,
NRCAM, NRIP1, NSD1, NT5C2, NUCKS1, NUMA1, NXNL2, OGA, OSBPL8, OSBPL9, OST4, P4HA1, PA2G4, PABPC1, PARD3, PARD3B, PATJ, PBRM1, PBX1, PBX3, PCDH7, PCED1B, PCMT1, PCNT, PFKFB3,
PFKL, PHB1, PIEZO1, PIP4K2A, PLCB1, PLEKHA6, PLEKHA7, PLK2, PLXDC2, PMEPA1, POTEF, PPM1G, PPP1R10, PPP2R5C, PPP3CC, PPP4R3A, PRELID1, PREX1, PRICKLE2, PRLR, PRR11, PRRC2B, PTPN3, PTPRK, RAB33B,
RABL6, RACK1, RAD21, RALGAPA2, RAPGEF2, RB1CC1, RBBP5, RBM47, RBPMS, RCOR1, REST, REV3L, RFX7, RHOC, RNF130, RNF216, ROCK2, RPL11, RPL12, RPL14, RPL15, RPL29, RPL30, RPL32, RPL34,
RPL36, RPL37, RPL4, RPL6, RPL7L1, RPL8, RPLP1, RPS12, RPS14, RPS15, RPS17, RPS19, RPS2, RPS24, RPS25, RPS3, RPS4X, RPS5, RPS6, RPS6KA5, RPS7, RPS8, RTN4, RTN4RL1, RUFY1,
SAR1B, SCAMP2, SCD, SDK1, SECISBP2, SEMA3C, SET, SETD7, SETX, SF3B1, SFMBT2, SH3BGRL, SHANK2, SIDT1, SIL1, SLC16A6, SLC35E1, SLC38A1, SLC39A6, SLC4A10, SLC7A2, SLX4IP, SMAP1, SMARCC1, SMC4,
SMG1, SMG5, SMURF1, SMYD3, SNU13, SOD1, SON, SORT1, SOS1, SOX4, SPOP, SPPL3, SPTBN1, SQSTM1, SRRM2, SSBP2, SSR4, ST3GAL1, ST8SIA4, STAG2, STIM2, STK24, SUCO, SUMF1, SUMO2,
SUPT16H, SUPT20H, SUPT6H, SYAP1, SYNCRIP, SYNE2, TACC1, TAF1B, TAMM41, TANGO6, TBC1D5, TBC1D9, TBL1X, TBL1XR1, TECPR2, TENM3, TENT4B, TET2, TFF1, TFF3, TGOLN2, THOC7, THRB, TMEM135, TMEM150C,
TMEM243, TMEM41A, TMSB4X, TMTC2, TNPO2, TPM1, TPM3, TPT1, TRIB3, TRIM24, TRIM33, TRIO, TRIOBP, TRIP11, TRMT112, TRUB2, TSC22D1, TTC3, TUG1, TXNIP, UBC, UBE2H, UBL3, UBR5, UGGT1,
UNC13B, USF3, USP11, USP9X, UVRAG, VPS13B, WASF2, WDFY3, WWP1, XBP1, XPO1, XPO6, YES1, ZC3H13, ZC3H7A, ZFYVE16, ZIC1, ZMYND8, ZNF217, ZNF292, ZNF652, ZNF785

Set: MCF7 FASUDIL 10NM 24H
